Silenced gene: NDOR1
Species: Homo sapiens
Database: CM4AI KOLF21J CRISPRi Gene Perturbation Atlas, Harmonizome

Up-regulated genes (327):
ABCA2 ABHD17B ABI3 ACER1 ACP2 ACRBP ADCK1 ADGRE3 ADIPOR2 AGBL4 AGTR1 AJM1 AKNAD1 AKR1C3 AKR1C8 AKR7L ALDH1A1 ALLC AMDHD1 AMH AMIGO3 AMN ANKRD33 ANKRD34A ANPEP
AP4M1 APOA2 ARHGEF6 ARL13A ARL14EPL ARMC12 ARX ASB17 ATAD5 B3GNT9 B4GALNT2 BCAS3 BCAT1 BHMT2 BLOC1S6 BMP2 BTBD17 C10orf105 C13orf46 C17orf67 C18orf54 C7orf57 C9orf152 CACNA2D4 CBLN3
CBY2 CCDC42 CCDC6 CCDC91 CCL25 CD244 CD248 CD36 CD5 CDCP1 CDH5 CDHR5 CDK3 CDSN CEL CENPF CENPL CEP104 CEPT1 CFAP107 CFAP126 CFAP157 CFAP276 CHRNB2 CMTM2
CNTN5 COX6A2 CSRP1 CST1 CTSS CYP4B1 CYS1 DERPC DES DGCR2 DLX4 DNAJC12 DRICH1 DTNB DUXB EBF2 ECEL1 EDN1 EPHB3 EPPIN ETV2 EVPL EVPLL FAM161B FAM184A
FAM186A FAM240A FBXL5 FBXO39 FCMR FHOD3 FLT3 FMN2 GAS2 GAS2L3 GBA3 GBX2 GC GCNT7 GDF3 GFRA3 GNPAT GNRH2 GPC6 GPR149 GPR183 GPR50 GPR52 GPR62 GPRC5A
GREP1 GRIFIN GRIK4 HAL HHIPL2 HLA-DOB HPD HSDL2 HSPB2 IDO2 IL17D IL40 IMPG1 ITGA8 ITGAL KCNA5 KCNE5 KCNH3 KHDRBS2 KIAA1671 KIF23 KISS1 KLF18 KLF7 KLHL1
KLHL10 KLHL31 KLRF1 LBP LDHD LGALS4 LHX6 LMNB1 LOC124904542 LST1 LTB MAGEA12 MAL MC1R MEIG1 MIOX MMP11 MMP13 MMP23B MMS22L MPP7 MRPL53 MS4A3 MUC20 MUC5B
MYH11 MYO7B MYOM3 NAA35 NAALADL1 NANOGNB NFAM1 NLRP7 NPM2 NTSR2 NUSAP1 NWD1 NXPE1 OR13A1 OR2A1 OR9H1 OVOL3 P2RY11 P2RY8 PABPC1L2B PADI6 PAFAH1B1 PCDHB9 PCDHGB1 PCDHGB2
PCDHGB5 PDE1B PDE6A PDE6C PDIA4 PGAP3 PGR PIGA PITPNC1 PLAAT2 PLAC8 PLCD4 PLCXD3 PNLIPRP3 PNMA8C PODN POU4F1 PPP1R18 PRB4 PRR29 PRTG PSD4 PTAFR PTGER4 PTH
PWWP3A QRFP RAB27B RAB7B RAD51AP2 RAG2 RASGRP4 RBM17 RELN RFPL3 RGS22 RHOJ ROM1 ROPN1B RTCB RUMY4 RYR2 SAA4 SAMD11 SBSN SCG2 SCN3B SERPINE1 SEZ6L SH3GLB1
SIGLEC16 SIGLECL1 SKIL SLC16A6 SLC22A14 SLC22A7 SLC35G5 SLC43A2 SLC51A SLC5A11 SLC5A7 SLC5A8 SLX1A SMIM30 SNAP25 SNN SNX30 SNX9 SP100 SP7 SPATA31G1 SPATA32 SPDYC SPECC1L SPINK2
SPINT1 SPX STEAP4 SYNPO2L TAF9B TAL1 TAS2R46 TBC1D26 TBC1D9 TBX20 TECRL TESPA1 TEX46 THRSP TMEM132D TMEM156 TMEM171 TMEM176B TMEM196 TMPPE TMPRSS11D TMTC3 TNFSF15 TNIP1 TNPO3
TNS4 TOMM20L TPH1 TPSD1 TREH TRIM7 TRMT10B TSGA10IP TSKS TSLIG3C TTC34 TUBAL3 UBQLNL UNC93A UTP4 VCX3B VLDLR WDR38 WNT2B WNT9B XRRA1 ZAR1L ZC3H11B ZC3HAV1L ZMAT3
ZNF418 ZNF547
